CRCGN017_MCF10A.TP53.M_24H:P16
Homo sapiens, Harmonizome dataset Carcinogenome Chemical Perturbation Carcinogenicity Signatures

ifosfamide 101.19 um perturbation at 24 h in MCF10A.TP53.M (Carcinogenome)

Set type: small molecule perturbation
Association: gene-small molecule perturbation associations by differential expression of gene following small molecule perturbation
Measurement: gene expression by L1000 assay

Increased expression (126):
ABHD6, GNAI1, EDEM1, MAP7, FCHO1, TRAM2, UGT8, TIMM22, LRRC15, ARHGAP22, CNPY3, PCSK1, TBC1D31, SOX1, PAQR5, FBXL12, C5, SYN1, NTN1, SLC1A3, DRD4, PTTG2, KCNJ6, CHAC1, CABP1,
SCN2A, CAPN9, IAPP, FCER1A, TEF, ARHGAP4, DTWD1, PPP1R2C, SNAPC4, CUZD1, GLCE, ADRA1D, CLDN14, GARRE1, MRPS18C, ADRA1B, RIBC2, LRRC3, MLLT1, NACA2, MRNIP, DNASE1, CRYBA2, SRD5A3, DIPK1A,
WNT1, ICAM5, GNG13, GPR37, KMT2D, EFNA2, EPHA5, ATOH1, ADGB, SYT13, BCCIP, FGF8, ANGPTL2, PPP1R13B, MEST, GRIN2D, MEF2B, SOX30, CELSR2, PKD2L2, KLK15, MMP13, ETV3, TSPAN2, ANP32D,
MRPL4, MRPS10, KREMEN2, SLC17A7, MS4A2, BMP8B, RPAIN, CCNK, SSBP3, SOX21, SOX3, IPO13, FMO1, NUAK1, S1PR5, RFXAP, GALR2, PRKCG, GPR25, TPPP, GJA5, HTR3B, NT5DC3, ARC, KCNK5,
UTS2, MYBPH, ZNF93, AIRIM, MNS1, FOXB1, PNLIP, TXNL4B, DEPDC5, CALCR, NKX2-2, FSD1, RAPSN, ANGPTL8, VTN, OMP, COBLL1, CYP2J2, KCNK13, KIF24, SHH, PPWD1, FOXL1, SLC2A2, HOXD12,
ADRB1

Decreased expression (42):
LYPLA1, PCNA, CD58, MSMO1, KRT14, LRPAP1, IGFBP7, PCCB, THAP11, COCH, GTF2H5, IL4R, GNG5, METTL9, NDUFB1, LSM5, CD320, VAT1, VPS4A, MSN, SEC61G, ATP13A2, NIPSNAP2, CBR3, CMPK1,
PRNP, TASP1, ST6GALNAC2, CHSY1, SLIRP, IDH1, TMEM258, CDS2, NUP43, RPS6KC1, GRN, CD81, TCP1, NRIP3, CCDC15, DYNLRB1, TESC
